Organism: Homo sapiens
Source: KnockTF
Method: differential expression after knockdown or knockout of a transcription factor or cofactor; direction is not given

Most changed genes, in the source's order (500):
FAIM2, TDRD9, KCND2, VCAN, MIA, TAS2R3, HPGDS, RRAGD, FGD2, VLDLR, HES2, UBASH3B, PLD4, KCNMB4, DTX4, PHF21B, SLC26A4, CATSPERB, LRFN3, ALDH3A2, GGT5, ZNHIT2, FRAS1, LRIG3, MYO1H,
H2AC12, RAPGEF4, PKD1L1, FZD9, PDGFRB, GPR183, EGR1, TAS2R5, PRR7, IGSF22, SVIL, IGFBP5, ERMN, ADAT3, PLEK, SYCE1L, CEACAM1, ADAMTS10, IFIT5, EXTL1, PRAP1, TG, DNAJA4, PTPRM, TNNC1,
GNAT2, CLEC4M, LDB2, KISS1R, MTUS2, LOC440028, CITED4, MT1X, PTPRZ1, PKD2L1, ATP8A1, DUOXA1, MYO1A, C17orf107, CPA2, ZNF628, GRAMD2A, PAPPA, FPGT-TNNI3K, PYY2, MYLK2, DPYSL3, CATSPERE, ARHGEF37, DNAI1,
DENND1C, PADI4, ACP5, SLC16A6, CCDC85B, TPD52, TEKT2, ASB5, LOC100130950, A2ML1, LEMD1, PDCD1, ITGAL, ARAP2, OTOF, POLN, TRPM1, DAGLA, UACA, MCTP2, SLC5A12, SLC45A2, HEG1, CLCN1, CLDN4,
SQOR, H2AC19, FPR3, TBC1D26, HECW2, AFAP1L1, RAB40A, JUNB, DYDC2, RAB43, LOC100128398, SLC23A3, DPEP2, MPIG6B, PDF, VASN, ANKRD44, PTPRE, MIP, GCNT3, LPP, DISP1, PDLIM3, PDE1C, SLC18A2,
PKD1L2, XIRP1, RIMKLA, EGR3, IDO2, OTOAP1, SCRT1, PRKN, PGBD3, PHLDA2, AMT, CSF3R, COX6B2, H2AC16, TSPAN32, SLAMF7, ATP8B1, IL33R, LRRC2, FPR2, CES4A, GDPD4, LOC730102, F2RL2, ABCA10,
CYFIP2, TXK, LRRC32, SYPL2, TMEM125, IRS1, RIN1, PDE6G, CAMK2A, LMCD1, NTSR1, TSHZ3, CHST5, RAB15, NLGN4X, ST18, PPP1R3A, FRZB, GREM2, GPR132, CASP4, TOX, ZNF296, H1-4, ZNF534,
SNORD22, GDAP1, LOC100131347, FIBCD1, DBIL5P, RGL3, BCL2A1, BDH1, VGF, DDIT4, HAS1, NPR3, PAPOLB, FOSL1, ASS1, USHBP1, RHBDL3, CD3E, AQP3, CFAP299, TSC22D3, C1orf21, GRIA3, GDF1, SLC4A10,
CPLX1, MBLAC1, PRR22, LRRC25, JDP2, LRP1, FASLG, ABTB2, SPATA2L, CFAP95, ASCL1, MOBP, CMKLR1, SP140, SOX18, CDC42EP2, PTBP2, ARHGEF5, CLEC4A, SERPING1, INHBE, BICDL1, ADCY2, NRP1, WFS1,
RIPOR2, GJA3, GLS2, IL1RN, STAT4, ETNK2, MS4A2, SYN2, MFSD2A, OLFML2A, LPA, GPR20, DACH1, SMARCD3, DLK1, TRMT61A, ITGAX, FSTL4, NDRG4, COL9A3, CDON, H3C13, APOD, RAET1K, CD274,
BMP6, SCN5A, MYLK, WNT11, STRA6, DGKI, PLXDC1, HSPB7, ATAD3C, H1-5, S100A4, ABCG2, GNG7, CARD18, MS4A3, KLF7, LRRC24, S1PR1, MEIS3, SCG3, FGR, DSP, ANO1, SLC22A13, SLIT1,
NEFH, BNIPL, DOHH, GSDME, SERPINC1, H3C7, SFN, CMTM7, GSTM2, PHGDH, ANG, C12orf75, EPHA2, PNCK, TMEM37, EML1, MASP2, MYH7B, ABCC11, TMEM51, NMB, CALB1, PRDM1, IGF1, GHRL,
TBC1D16, TMEM207, HMX3, PACSIN1, ACSM1, CEBPA, CDKN1A, GNAO1, SPEF2, COBL, AFP, TMEM45A, MBNL2, SPSB2, ALDH1L2, JOSD2, RPUSD1, MPO, SOX8, PLEKHB1, RASGRF1, COL16A1, LAMB4, IL11, TPO,
EMX1, DUOX1, TNFRSF11A, PKHD1, SLC35F3, S1PR3, SULT1C4, LTB, LOC100294362, PEG10, HESX1, CHRM4, DOC2A, S100A2, TFPI2, MMP23B, ZFP57, DUSP5, SLC24A1, OR2AG2, DES, ANKRD6, PRKD1, C1orf116, MS4A6A,
GP6, MYO5B, HSPA6, THBS3, BATF, SCAND1, IGSF9, KCNA7, MOGAT3, GPR84, JSRP1, PITX3, COL9A1, LOXL4, KLHL3, GRM8, NAALADL2, IL17RE, COL28A1, PNRC1, DSCR9, FOLR1, NDOR1, PYCR3, MEG3,
ZBTB45, SYS1-DBNDD2, SLC4A8, ABLIM1, MAP1LC3A, COL12A1, EGR2, IL1B, RFTN1, MARVELD3, GATA6, ALDH1L1, DPYSL4, DUSP2, CAMK2N2, CA7, FAM170B, PURG, FOXD4L5, EFEMP1, CRIP3, CMTM1, LY86-AS1, CCL26, SLC25A22,
CYP2E1, FAM178B, G0S2, CSRNP1, FCER1A, NELL2, TCN1, TNS1, PPP3CA-DT, ENPP6, SCARNA2, RIPK3, LRRC43, ATP5F1EP2, H2AC17, ZP3, KRT15, ANKRD7, ZNF382, BOK, PLAG1, RMRP, THRSP, IL40, CA1,
CAMKV, MAFK, PPP1R3C, CYP1A1, LRRTM1, LCTL, TMC5, ZNRD2, CT47B1, H2AC15, METRNL, PAEP, ARL11, MEIG1, RELL2, SNAPC1, IQSEC2, SCNN1D, TRIM6, DNAH7, SPIB, AMH, IL4R, ALB, ANTKMT,
GPR153, LRIG1, COL5A2, PTGS1, PLEKHG5, C1QTNF9B, PLA2G3, CDHR1, SSH3, SNORA74A, TBC1D3B, SLC8A2, TRIM4, IER2, TMEM88, SLC27A4, LIMCH1, CALCRL, SEC14L2, ATP4A, FRMD4B, KLF12, LDB3, ZSCAN10, TMTC1,
DSC3, DSC1, SCN7A, MMRN1, FNDC7, HMCN1, ADHFE1, KCNJ15, NFASC, ZNF474, ZC3H11D, CDYL2, SCARA5, CARNS1, TDRD6, LYNX1, AHNAK2, IL17REL, ZNF470, GJC2, XKR9, FMN1, DENND11, PKHD1L1, PLCB2

Perturbed factor: PTBP1 (DataSet_02_131)
